Gene set: A549 DACINOSTAT 100NM 72H
Species: Homo sapiens
Database: Enrichr library Sciplex Drug Perturbation Signatures 2025
Set type: genes differentially expressed after treatment with a drug or compound
Resource: https://jaspar.elixir.no/

Up-regulated or higher (500):
CACUL1, PCM1, ABL2, SLC7A11, PGM2L1, ARHGAP12, UBA52, RAB11FIP1, TGFBR3, ATP1B1, MTCL1, LTBP1, MBOAT7, SLMAP, LAMC1, CTNNB1, RHOBTB1, LDAH, STC1, H2AZ2, PTEN, THOC2, ROBO1, CLDN2, MAGI3,
PON3, DSPP, MYCBP2, NCOA7, NXN, KRT19, TYW1B, ITGB4, UBASH3B, EYA4, KDM5B, RPS6, DKK1, AREG, ATP6AP2, ROCK2, GOLGB1, ATF6, MRTFA, CCNYL1, LPGAT1, GPAA1, MELTF, NUFIP2, HOMER2,
COL5A2, PARD3, AKT3, FAM107B, DPYD, PHLDB2, PCSK1N, MRC2, CD46, SNAP25, ARHGAP5, RPL28, FBN2, ABHD2, ENSA, SEMA3A, CALR, AP1S3, MFGE8, FBXL7, BCAM, RSL24D1, STXBP5, HPGD, RTN4,
RPL15, SPPL3, VCL, ATP2B1, NFIA, RB1CC1, GALNT18, BCL2L1, RPL13A, CD81, BMERB1, DENND5B, ACYP2, BABAM2, NHS, RDX, ZFHX3, BOD1L1, NCEH1, TANC2, ITGA6, HERC1, ABCA1, RRM2B, BCAR3,
PALLD, TNKS, PPARG, KMT2C, PGRMC2, RPL6, HDAC8, TGFBI, NTS, PRKD1, SYTL2, P3H2, DUSP16, TSPAN14, NTRK3, ARL4C, AUTS2, LAMA5, CAVIN1, BMPR2, CSTPP1, SOCS6, BTG1, SEL1L, RPL31,
JAZF1, AHNAK2, DENND4A, DCBLD1, FN1, HIF1A, CRIM1, RERE, GNPTAB, MKNK2, PNKD, TBX3, RORA, RPL8, FGD6, FOSL1, CDK17, GABRB3, DOCK3, SYAP1, SNTB2, NEBL, PRSS23, IGF2R, TFPI2,
TGFBR2, TIPARP, CADM1, RPS4X, GRN, TRAM1, CLU, EEF1A1, PTPRF, ADGRG6, RBMS1, PDIA6, THSD7A, MACROD2, MAP1B, OSMR, VMP1, PPFIBP1, ERC2, RND3, ARHGAP24, SERPINE2, CYFIP2, TGOLN2, APLP1,
STXBP1, ARB2A, IER3, CPM, GPHN, WWC3, RPL7A, BORCS5, TPM4, VOPP1, FMNL2, DNAJC1, MCFD2, PDIA3, PDE3A, WDPCP, SIPA1L1, ARHGAP18, MAP4K4, CD151, IGFBP5, ZNF277, SLC38A1, SEZ6L2, SSR1,
RPL3, MORC4, CDPF1, NRP1, URB1, SEPTIN11, SUSD1, RPS19, CDC50A, TNFSF15, TRIP11, APP, RPS23, PSD3, COA1, CANX, ZBTB38, SCGB1D1, MARCKS, RAI14, CDC42EP3, RPS3, ARPC2, NECTIN2, METRN,
BICD1, SDCCAG8, FOXP1, CTSB, SFMBT2, UBE3D, SFTPA2, CLSTN1, RPS6KB1, SMYD3, DOCK5, PRKN, PAPSS2, FRMD5, RPLP2, TIMP2, EPAS1, GDE1, LIMA1, NR3C1, APMAP, NDFIP1, RPL18, ITGB5, UBE2H,
TGFB2, MEGF8, EEF2, COL4A6, CFTR, CPEB4, PLEKHA5, DST, HSPA5, SLIT3, ITGAV, TBC1D8, ITPRID2, ASTN2, MDM2, FAT1, SAMD12, RBMS2, LRP1B, ITGA2, KLHL29, PHIP, TNS4, CD44, ITPR2,
RTN3, LIMCH1, CXXC1, CAMK1D, SLC39A14, PON2, BICDL1, FEZ2, MAML2, NCKAP5, IGFBP4, TUT7, PTGS2, PDE4D, IGF1R, HSP90B1, EGR1, RPS16, ERN1, KLHL5, H3-3B, BTBD10, UBE2E2, TPT1, MBOAT2,
CKAP4, ORAI2, PDGFD, UNC5D, HERC4, EPHX1, ERGIC1, RIMS2, RPS8, ACTN1, SCARB2, ARID5B, DISC1, ZNF367, CASK, PAPPA, TESC, RNF145, SNF8, PTPRM, LAMB1, SMOX, PRKX, RPL12, CNKSR3,
RPL38, PPIB, XPR1, NUBPL, ELOF1, METAP2, CDH2, MAP3K14, PCSK5, B4GALT1, MLEC, VPS13C, PDE4B, RAB3B, RPL27, FNDC3B, SYT1, ACADVL, CYP24A1, RACK1, ARHGAP26, EGFR, TMEM106B, KTN1, ARHGAP9,
SOX4, ZHX3, ELL2, RPS14, CDK6, CPEB3, MFHAS1, CTNND1, PDK4, PLEKHH2, YWHAB, MYH9, ITGB1, EIF3H, SMAD2, TMEM245, ZFP36L1, CRTAP, RPL23, CMTM8, SLCO3A1, PBX1, BICC1, PCNX2, SERPINE1,
FGF13, UNC13A, UBE2E1, IGSF1, AKR1B1, ZSWIM5, FNBP1, CADM2, RPS21, DNAH14, UGGT1, SLC2A3, RNASEK, ITGA3, EPHB2, EXOC6B, RNF43, RPS2, RNF24, CUX1, AFG2A, RBM20, GCC2, DUSP5, TGIF1,
MAVS, NECTIN3, HIBADH, GLS2, TNFRSF21, DNAJC22, SEMA3C, MYO1E, TTC3, SFT2D2, ARHGAP32, FSTL4, SPRED2, CHGB, SSH2, INPP4B, SELENOI, PLAUR, MRPL13, MKLN1, PLEKHM3, CDK13, KCNH8, SPICE1, PMEPA1,
RAD51B, GPC6, CYTH1, STT3B, SNX29, METTL15, TNIK, PEG10, SLC35F3, ITM2B, CEMIP2, TAX1BP1, ASAP1, PPM1H, RPLP1, FBXO11, TM7SF3, GALNT10, PRAG1, TPR, MBNL1, VEZT, HIP1, CD59, APLP2,
WDR70, SSBP2, TUFM, PRICKLE2, CTSD, ACTR2, CHD4, CACNB4, IRAK2, PABPC1, HECTD4, TNFRSF10B, CHST11, COL4A5, LTA4H, NR4A3, C3, UACA, YIPF4, RPS18, DNM3, TANC1, SH3KBP1, TM9SF3, CXCL8,
PITPNC1, IGF2BP2, TMBIM6, PCDH9, LIPH, NR6A1, GALNT1, MAML3, STK33, PTBP3, PDZD8, NRG1, ANTXR1, NTN4, MTDH, SLC2A13, DCBLD2, PDIA4, RPLP0, VCAN, TP63, RPS5, ZMYND8, PLOD2, PERP

Down-regulated or lower (500):
ABCC1 ABCC2 ABCC3 ABCC4 ACACA ACSL3 ACTG1 ADCY8 ADCY9 ADNP AGR2 AKAP1 AKAP10 AKAP13 AKR1A1 AKR1B10 AKR1C1 AKR1C2 AKR1C3 ALDH1A1 ALDH2 ALDH3A1 ALDH3B1 AMBRA1 ANKRD17
ANP32B ANXA2 ANXA4 AOPEP ARHGAP11B ARID1A ARID1B ARID2 ARID4B ARRB1 ASCC1 ASH1L ASPH ASPM ASXL1 ATAD2 ATAD5 ATE1 ATG7 ATL2 ATOSA ATP6V0A1 ATP9A ATP9B ATXN2
ATXN7L1 AVEN AVPI1 BAIAP2L1 BAZ1B BAZ2B BCAS1 BCAS3 BCLAF1 BICRAL BIRC6 BLTP3B BMPR1B BPTF BRCA1 BRI3BP BRIP1 BRMS1L BUB1B C5 CA12 CACNA1D CACNA2D1 CBFB CCAR1
CCDC138 CCDC91 CCNY CCT4 CDC42BPB CDKAL1 CDYL CEACAM6 CENPF CENPP CEP128 CFH CHD3 CLASRP CLIP1 CLIP2 CLMN CLPTM1 CMIP CNNM2 CNTLN CNTN1 CNTNAP3 CNTNAP3B COL4A4
COMMD10 COMT COP1 COX6B1 CP CPLANE1 CPT1A CREBBP CSE1L CSGALNACT1 CTBP2 CYB5B CYRIB DAPK1 DCAF1 DCAKD DDX17 DDX46 DENND4C DHDDS DHRS3 DIAPH3 DLG1 DMXL2 DNAAF9
DNAJC5 DNM1 DNM2 DSCAML1 DSTN DYRK1A E2F3 EEF1D EEIG1 EFNA5 EIF4B EIF4G1 EIF4G3 ELF3 ELMO1 EML4 ENO1 ENOSF1 EPB41L1 ERBB3 ERRFI1 ESYT2 ETFA ETNK1 EWSR1
EXOC6 EXT1 EZR FADS2 FAF2 FAM193A FAM222B FANCA FBXO17 FCGBP FCHSD2 FGB FLNB FLOT2 FLVCR1 FNBP4 FOXK1 FTH1 FTL FUS FYCO1 GALNT15 GAPDH GBE1 GCLC
GCLM GEN1 GGNBP2 GLIS3 GMDS GNAQ GNB1 GNE GNPDA1 GOSR1 GPATCH8 GPRIN3 GTF2I GTF3C2 GTSE1 HDLBP HGD HMGCS1 HNRNPC HNRNPU HP1BP3 HSP90AA1 IARS1 ICE2 IDE
IGF2BP3 IGSF11 IMMP2L INF2 INO80 INTS7 ITFG2 IWS1 JMJD1C JUP KANK1 KANSL1 KAT6B KATNBL1 KDM2A KDM3B KIF13A KIF14 KIF18B KIF4A KLF5 KNL1 KNTC1 KPNB1 KRT18
KRT7 KRT8 KRT81 KSR1 LARGE1 LARP4B LDHA LDLR LDLRAD4 LGALS12 LGR4 LIMD1 LLGL2 LMNA LOC112694756 LPCAT3 LPP LRP6 LRP8 LRRFIP2 LTAP1 LUC7L MAP4K3 MCM4 MCPH1
MCU MEGF9 MELK METTL16 MGLL MGST1 MIDN MIS18BP1 MKI67 MLPH MPHOSPH9 MSI2 MTHFD1L MTUS1 MUC5AC MUC5B MUSK MYLK MYO10 MYO18A MYO19 MYO5C NANS NCAPG2 NCOA2
NCOA3 NCOA6 NEB NEDD4L NF1 NFAT5 NFE2L2 NFIB NFX1 NINL NOP58 NQO1 NRCAM NRDE2 NSD1 NSD2 NT5C2 NT5DC1 NUCKS1 NUP98 OPA3 OPHN1 OSGIN2 P4HB PARP4
PATJ PBRM1 PCBD2 PCDHB16 PCSK6 PDE10A PDE7A PDE8A PER2 PFN1 PHACTR4 PHC3 PHF20 PHGDH PHKB PHLPP1 PHYKPL PI4KA PKP4 PLCH1 PLEC PLEKHA6 PLPP1 POC1B POLA1
POLR2A PPIA PPM1B PPP2R5E PPP6R2 PPP6R3 PRC1 PRDX1 PRKDC PRPF3 PRPF6 PRPF8 PRR11 PSMD5 PSME4 PTGES2 PTGES3 PTGR1 PTK2 PTMS PTPN12 PTPN2 PTPRA PTPRS PUM2
PUS7 QRICH1 R3HDM2 RAB10 RAD18 RAD9A RBFOX3 RBL1 RBM26 RBM47 RBM6 RBMX RBPMS RCOR1 RFX7 RHPN2 RICTOR RNF19A RNF213 RPH3AL RPRD2 S100A6 SAE1 SBF2 SCD
SCMH1 SEC23IP SEPTIN9 SERPINA2 SETBP1 SETD2 SETD5 SETDB1 SF3B3 SFPQ SFXN5 SH3D19 SHANK2 SHLD1 SHLD2 SHTN1 SIK3 SIPA1L3 SLC12A2 SLC1A5 SLC20A2 SLC22A3 SLC23A1 SLC25A13 SLC25A21
SLC39A11 SLC3A2 SLC41A2 SLC45A4 SLC7A5 SLC9A2 SMC4 SMC5 SMCHD1 SMG1 SMG6 SMIM44 SPG11 SPIDR SPPL2A SPTBN1 SQSTM1 SRBD1 SREBF1 SREBF2 SRPK1 SRSF4 ST6GAL2 STAG2 STAT6
STIM1 STK38 STX8 SUCLG2 SUPT16H SYNE2 TACC2 TADA2A TAF2 TBC1D5 TCF25 TEAD4 TET3 TFPI THADA THRAP3 THSD4 TK1 TKT TM4SF1 TM4SF20 TM4SF4 TMCC1 TMED10 TMEM87A
TMOD3 TMPO TNPO1 TOP2A TP53 TPCN1 TPI1 TPM2 TPX2 TRIM56 TRPM7 TSC2 TTC7A TUBA1B TUBGCP5 TXN2 TXNRD1 UBAC2 UBAP1 UBE2O UBE2R2 UBTF UCK2 UGDH UNK
USO1 USP3 USP32 USP34 USP36 USP9X VDAC2 WDHD1 WDR59 WDR62 WSB1 WWOX XPO1 XRCC5 XRCC6 YARS1 YWHAE YWHAQ ZBTB20 ZCCHC7 ZFAND3 ZFR ZMYM4 ZNF618 ZRANB3
